# MYLK2 knockdown 96h A549

Organism: Homo sapiens
Source: Enrichr library L1000 Kinase and GPCR Perturbations
Set type: genes differentially expressed after knockdown, knockout, mutation or overexpression of the named gene
Resource: https://clue.io/

Up-regulated or higher (300):
ABCA2, ABO, ACR, AFF1, AFP, AGRP, ALDH1L1, ALX4, ANKRD26, ANXA2P1, APAF1, APOA2, ARHGAP26, ARHGEF4, ASB4, ASMT, B3GALT1, B3GALT2, B4GALT6, BCKDHA, BMP3, BPNT1, BRSK2, BTBD7, C8orf44,
CACNA1G, CAPN2, CARD9, CCDC57, CDC14A, CDK18, CDK5R1, CDON, CEP162, CEP295, CFAP70, CHEK1, CHRNA6, CHST4, CIITA, CIRSR, CMA1, CNOT4, CNOT6, COQ8B, CPLANE2, CPSF4, CSHL1, CSPP1, CTAGE1,
CUL9, CYP7A1, CYSLTR2, DCX, DDO, DESI1, DKFZP434C153, DLGAP4, DNAH6, DNAJC13, DOP1A, DOP1B, DPP8, DRICH1, EEA1, EFNA4, ELP6, EOGT, EPHX3, EPM2A, ERAP1, EVI5, FAM204A, FAM86C1P, FBXL18,
FBXO21, FBXO22, FBXW10B, FSHR, GAB2, GABPB1-IT1, GBX2, GHRHR, GLI2, GNRH1, GPLD1, GPR137, GPR27, GPR32, GTPBP1, H4C13, H6PD, HBP1, HCG4B, HCN4, HES2, HEYL, HMBS, HMGCR, HNRNPA3P1,
HOXA3, HOXD11, IFNA1, IFT54, IGHV5-78, IL12RB1, IL25, IL26, IL4R, ILRUN, INTS3, IRGQ, ITGB8, ITPR1, ITSN1, ITSN2, KBTBD2, KCMF1, KCNA6, KCNMB2, KCNN3, KCNQ4, KIAA0753, KIAA0930, KIAA1654,
KIF24, KIR3DS1, KLF8, KMT2D, LECT2, LOC100131298, LOC100505870, LOC100507164, LRRN2, MAGOH2P, MAPK4, MASP1, MBL1P, MBTD1, MED12, METTL8, MFSD12, MILR1, MMP1, MPIG6B, MTRF1, MVK, MYH15, MYL9, NCKIPSD,
NDUFAF7, NEUROG2, NFKB2, NFRKB, NPHP1, NR2C1, NR6A1, NTSR2, NXPE4, NXPH4, OR2B6, OR2J2, OR3A1, OR7A10, OR7C1, P2RX1, P2RX2, P2RY4, PARP8, PBOV1, PBX3, PDE12, PDE6B, PDGFB, PEX1,
PEX11A, PHLPP1, PIGL, PLA2G4A, PLAA, PLEKHA8P1, PLEKHG3, PLXND1, POU4F3, POU6F2, PPARA, PPARD, PPIAL4A, PPY, PRDM10, PRIM2, PRPSAP2, PSME3IP1, PTK6, PTPRO, PTTG2, R3HCC1L, RAB40A, RASSF4, RBM41,
RCOR3, RGS11, RGS6, RHOT2, RHPN1-AS1, RIMS2, RNF39, RPS3, RPS6, RRAS, RREB1, RRP12, RUNX1, RUSC2, RXFP3, RXRG, S100A5, SBNO1, SCN2A, SEC63, SENP7, SH2B2, SIRT3, SLC12A8, SLC2A11,
SLC2A4, SLC2A6, SLC8A2, SLFN12, SMAD5-AS1, SNX16, SPAST, SPATA31F2P, SPI1, SPIN2A, SRCAP, SSH3, ST8SIA5, STRN3, STX6, STXBP6, TAAR5, TACR3, TAF1, TAF13, TAF5L, TAF7L, TAS2R1, TAS2R14, TAX1BP1,
TBX1, TBX5, TCFL5, TCP10L3, TESPA1, THAP7, TMEM212, TMEM63A, TMEM8B, TNFRSF10D, TPM1, TRIP11, TRMT11, TSHZ2, TSPAN9, TSSK1B, TUB, TUBB7P, TXNIP, TXNRD2, ULK1, USB1, USP46, UTS2, UVRAG,
VCPIP1, VPS16, VPS37A, VPS45, WNT3, WSCD2, YY2, ZFP69B, ZFTRAF1, ZMYM5, ZNF112, ZNF214, ZNF221, ZNF224, ZNF225, ZNF322P1, ZNF394, ZNF480, ZNF549, ZNF696, ZNF7, ZNF749, ZNF768, ZNF79, ZXDC

Down-regulated or lower (300):
ABCB4, ABCB8, ABCG5, ACADS, ACAP1, ACE, ACOT8, ACTA2, ADRA1D, AFDN, AKAP11, AKAP4, AKR1B1, AKR7A2, ALG8, ANAPC1, ANKMY1, ANXA11, APBB1, APPBP2, APPL2, ARF3, ASF1B, ATP5F1B, ATP5MC3,
ATXN7, AURKC, BAP1, BASP1, BHLHE40, BIN3, BIRC5, BLMH, BOLA1, BORCS8, BTN1A1, C5orf15, C6orf47, C9orf78, CACNG1, CAPN10, CDC20, CDC25B, CDC45, CDCA8, CDH7, CDK2AP2, CDKL2, CDX2, CIAPIN1,
CMC2, CNOT1, CNOT9, COX8A, CPLX2, CPS1-IT1, CRYGC, CUBN, CYP2A7P1, DCAF15, DCAF7, DCAKD, DCTN2, DDX28, DDX39A, DDX51, DDX54, DGUOK, DHRS11, DNAJC22, EDAR, EDN3, EEF1AKMT2, EEF1G, EIF2B1,
ELL2, EML3, ENTPD2, EVI2B, EVX1, EWSR1, EXTL1, FAM110D, FANCC, FAT1, FAT4, FBXL15, FHIP2B, FNDC8, FXYD7, GAPDH, GCAT, GCC1, GDF15, GDF5, GFRA2, GGA3, GK2, GLB1L, GLMN,
GLP2R, GLRA1, GMEB1, GMEB2, GNAS, GOLGA3, GOSR2, GPR135, GPR25, GPR31, GPR35, GRB2, GRPEL1, GUCY2F, H2BC14, HAUS5, HAX1, HCRTR1, HDAC6, HPRT1, HSPA9, HSPBP1, HTT, ICMT, IGHA1,
INPP5D, ISCU, JPT1, JRKL, KBTBD11, KCNC2, KDM1A, KDM4D, KIF1B, KLHL22, KLHL3, KLK15, KPNA2, KRABD4, LAIR2, LANCL2, LARP4, LETM1, LIG3, LOC100507284, LRRC20, LSM4, LYZL6, MADCAM1, METTL2B,
MIOS, MLEC, MLL4, MRPL12, MRPL23, MRPS30, MTA2, MTMR8, MUL1, MUSK, MYLK, NCAPH, NCOA3, NDUFAF3, NEUROG3, NFE2L2, NKX6-1, NMRK2, NOL7, NOL9, NOS2, NOS3, NPFFR1, NRF1, NSF,
NUP188, NUP85, NUP93, OAZ1, OGG1, OR10C1, OTUD3, OXA1L, PAK1, PANK4, PARD3, PCDHA3, PDCD2, PDLIM2, PDSS1, PEPD, PGK2, PIK3C2G, PIK3R3, PIWIL2, PLA2G15, PLEKHH3, PLEKHM1, PLK1, PMM2,
PNLIPRP2, POLE, POLR2A, POM121L9P, POMT1, PPP1CC, PPP1R2C, PPP2CB, PPP3CB, PRDM16, PRNP, PRPS1L1, PRRC2A, PRSS3, PSMA7, PSMB1, PSMG2, PTGDR, PTPN12, PTTG3P, PYGO1, PZP, R3HCC1, R3HDM1, RAB22A,
RAD9A, RASSF7, RBMXL2, REST, RETREG2, RFX2, RND1, ROM1, RPL30, RPLP0, RPLP1, RPS20, RPS27, RPS29, RPS6KB1, RPS7, RSPH14, RTL10, SDHA, SDHB, SETD1A, SHBG, SIGIRR, SLC38A4, SLC39A6,
SLC4A4, SLC6A15, SLC9A5, SMG6, SNRPA1, SPATA2L, SPATS2, SPCS1, SPEF1, SPINT2, SUMO2, SUZ12, TBL1Y, TECPR2, TEX261, TEX264, THAP4, THRAP3, TIAL1, TLE1, TMEM115, TMEM238L, TNP1, TNPO2, TNS2,
TOR1A, TP53TG5, TRAPPC12, TRIM14, TRIP12, TRPC4AP, TSKS, TSPAN4, TSPOAP1, TUBB3, TXN2, TXNRD1, UBE2S, UBL4A, UBR7, VRK3, WDR12, YBX3, ZBP1, ZDHHC18, ZNF132, ZNF282, ZNF484, ZNF646, ZZEF1
